Acetazolamide_LS 180
Homo sapiens, Harmonizome dataset Tahoe Therapeutics Tahoe 100M Perturbation Atlas

Acetazolamide perturbation in LS 180 cell line (Tahoe Therapeutics)

Set type: drug perturbation
Association: gene-drug perturbation associations by differential expression of gene following drug perturbation
Measurement: gene expression by RNA-seq

Increased expression (100):
AREG, EREG, MUC6, TXNIP, WAC, HSP90AB1, LMO7, UBA6, NPM1, VEGFA, KMT2E, P4HA1, RNF145, RBPJ, DSPP, PTMA, ITPRID2, EIF1, PICALM, EZR, EPS8, BRD2, SLK, HNRNPA1, SNX9,
CCNL1, OGA, SPAG9, EIF4B, KDM6A, FNBP1L, GARS1, MACF1, ITGA2, NUP58, TRA2A, RCOR1, GPBP1, SEC23A, CEACAM5, DIAPH1, RPL3, LIPH, MYL6, KTN1, COPA, MYH14, RPL7A, RAP1B, TMF1,
YTHDC1, NFAT5, FBXO11, DDIT4, ESYT2, PRRC2C, LOC102724023, PCBP2, TFG, PDIA3, WDR45B, RAB1A, UGCG, TM9SF2, SETD5, SRRM1, ZFP36L1, FHIP1A, TPM4, ELF3, PPARD, PSME4, LAMC2, HERPUD1, PAFAH1B1,
CLIC4, PLAUR, RAB6A, PPP1CB, FAM13A, MATR3, SET, MXI1, SRSF11, USP53, RAB18, HNRNPDL, POLR2B, NCOR2, IBTK, RSRC2, VMP1, DYRK1A, SARNP, KLF6, SLC38A2, PPIL4, LUC7L3, PPP4R2, CTNND1

Decreased expression (100):
- CEMIP (cell migration inducing hyaluronidase 1)
- SLC12A2 (solute carrier family 12 member 2)
- GMDS (GDP-mannose 4,6-dehydratase)
- NPSR1 (neuropeptide S receptor 1)
- GAPDH (glyceraldehyde-3-phosphate dehydrogenase)
- HSPA5 (heat shock protein family A (Hsp70) member 5)
- GPHN (gephyrin)
- NALF1 (NALCN channel auxiliary factor 1)
- RNF43 (ring finger protein 43)
- TNS4 (tensin 4)
- SLC7A11 (solute carrier family 7 member 11)
- CADPS (calcium dependent secretion activator)
- AGAP1 (ArfGAP with GTPase domain, ankyrin repeat and PH domain 1)
- NDRG1 (N-myc downstream regulated 1)
- FHIT (fragile histidine triad diadenosine triphosphatase)
- SMYD3 (SET and MYND domain containing 3)
- TMSB10 (thymosin beta 10)
- LOC112694756 (uncharaterized LOC112694756)
- ACTN4 (actinin alpha 4)
- H1-0 (H1.0 linker histone)
- NFIA (nuclear factor I A)
- AHNAK (AHNAK nucleoprotein)
- NEBL (nebulette)
- SLCO1B3 (solute carrier organic anion transporter family member 1B3)
- ITPR2 (inositol 1,4,5-trisphosphate receptor type 2)
- MBD5 (methyl-CpG binding domain protein 5)
- ANK3 (ankyrin 3)
- PTPRK (protein tyrosine phosphatase receptor type K)
- RPS24 (ribosomal protein S24)
- KRT8 (keratin 8)
- SCD (stearoyl-CoA desaturase)
- CCSER1 (coiled-coil serine rich protein 1)
- IMMP2L (inner mitochondrial membrane peptidase subunit 2)
- FOXP1 (forkhead box P1)
- RPLP1 (ribosomal protein lateral stalk subunit P1)
- TAS2R14 (taste 2 receptor member 14)
- MDM2 (MDM2 proto-oncogene)
- TNFRSF10B (TNF receptor superfamily member 10b)
- ATXN1 (ataxin 1)
- ANTXR2 (ANTXR cell adhesion molecule 2)
- LRBA (LPS responsive beige-like anchor protein)
- CD44 (CD44 molecule (IN blood group))
- TRIM2 (tripartite motif containing 2)
- RPL35A (ribosomal protein L35a)
- NAALADL2 (N-acetylated alpha-linked acidic dipeptidase like 2)
- EXT1 (exostosin glycosyltransferase 1)
- PIGR (polymeric immunoglobulin receptor)
- TBC1D5 (TBC1 domain family member 5)
- ONECUT3 (one cut homeobox 3)
- RAD51B (RAD51 paralog B)
- ALCAM (activated leukocyte cell adhesion molecule)
- PCDHB16 (protocadherin beta 16)
- BTBD9 (BTB domain containing 9)
- HSD17B12 (hydroxysteroid 17-beta dehydrogenase 12)
- PATJ (PATJ crumbs cell polarity complex component)
- NRXN3 (neurexin 3)
- FAF1 (Fas associated factor 1)
- BCKDHB (branched chain keto acid dehydrogenase E1 subunit beta)
- CANX (calnexin)
- ATP1B1 (ATPase Na+/K+ transporting subunit beta 1)
- TFRC (transferrin receptor)
- HMGA1 (high mobility group AT-hook 1)
- CASK (calcium/calmodulin dependent serine protein kinase)
- ARHGAP32 (Rho GTPase activating protein 32)
- PRELID2 (PRELI domain containing 2)
- ABLIM1 (actin binding LIM protein 1)
- MON2 (MON2 regulator of endosome-to-Golgi trafficking)
- TGFBR2 (transforming growth factor beta receptor 2)
- MECOM (MDS1 and EVI1 complex locus)
- AGR2 (anterior gradient 2, protein disulphide isomerase family member)
- GPRC5A (G protein-coupled receptor class C group 5 member A)
- TPT1 (tumor protein, translationally-controlled 1)
- PTPRG (protein tyrosine phosphatase receptor type G)
- PARD3B (par-3 family cell polarity regulator beta)
- CACNB2 (calcium voltage-gated channel auxiliary subunit beta 2)
- FTH1 (ferritin heavy chain 1)
- DIAPH2 (diaphanous related formin 2)
- GNAQ (G protein subunit alpha q)
- VTI1A (vesicle transport through interaction with t-SNAREs 1A)
- HMGB1 (high mobility group box 1)
- SNTB1 (syntrophin beta 1)
- EXOC4 (exocyst complex component 4)
- ZBTB20 (zinc finger and BTB domain containing 20)
- CCND1 (cyclin D1)
- MSI2 (musashi RNA binding protein 2)
- MYO1D (myosin ID)
- FOXP2 (forkhead box P2)
- EIF4G3 (eukaryotic translation initiation factor 4 gamma 3)
- HSP90AA1 (heat shock protein 90 alpha family class A member 1)
- RPL34 (ribosomal protein L34)
- KRT18 (keratin 18)
- SBF2 (SET binding factor 2)
- POF1B (POF1B actin binding protein)
- SAMD12 (sterile alpha motif domain containing 12)
- CD46 (CD46 molecule)
- TCF12 (transcription factor 12)
- PDE4D (phosphodiesterase 4D)
- SERINC5 (serine incorporator 5)
- TXNRD1 (thioredoxin reductase 1)
- MAML2 (mastermind like transcriptional coactivator 2)
